Set: CRCGN016_MCF10A.WT.HP_24H:K20
Species: Homo sapiens
Database: Harmonizome dataset Carcinogenome Chemical Perturbation Carcinogenicity Signatures
Description: cresol 33.23 um perturbation at 24 h in MCF10A.WT.HP (Carcinogenome)
Set type: small molecule perturbation
Association: gene-small molecule perturbation associations by differential expression of gene following small molecule perturbation
Measurement: gene expression by L1000 assay

Increased expression (1000):
FGFR4, EDEM1, AMDHD2, SNAP25, EGF, GNAI1, BUB1B, ABCF1, KLHL21, ACVR2B, PRODH2, FUT1, NACAD, SLC22A8, UGDH, CCDC92, NTF3, UVRAG, CPSF4, EMSY, DOC2A, SYN1, APOL3, TIMM22, CASR,
AP3B2, DPP4, STMN2, ATP1A3, UMOD, SLC22A6, SPOCK3, RSF1, ARL4C, PTH1R, CLDN14, CHAC1, SYP, GABRG2, RUNDC3A, NKX6-1, PRRG4, CALM3, RALYL, FBXL12, TREH, NOL3, SLC12A1, KCNJ1, FRMPD4,
ATRNL1, RAG2, ACAA1, UBE2L6, CAPN1, PARM1, NOSIP, SSBP3, FCHO1, FTCD, WNT7B, GHSR, VSNL1, SPHK2, ARSA, CABP1, OR2H1, ONECUT1, SLC26A1, ICAM1, TMEM151B, THSD4, AAMDC, BSN, DAO,
SLC34A1, MED22, LOC122526780, SH3GL2, ZBTB7C, SYN2, AANAT, MEGF8, KIAA1614, TTBK2, SLC22A2, NMUR1, ZNF696, BDKRB1, EMX1, CLSTN2, PTPRN, NEFM, ADCYAP1, KLK2, HTRA1, FAM246A, CDK19, SNCB, NEFL,
FOXH1, ACTL6B, ZBTB39, HROB, CHRNA10, KCNB2, NPHS2, DNMT3A, ALLC, SNAP91, WNT3, TSPO2, ZNF500, ACP3, AQP2, LINC02854, ZNF221, RAPSN, POM121L2, FGF18, SLC9A3, TNFRSF11A, ERBB4, UNC13A, GHRH,
FAM110B, AVIL, PCSK1, EYA3, KCNA10, NTRK1, DRP2, HOXB1, NEUROD1, AVPR2, CNTFR, DHX58, KLF13, ITGB7, ADCYAP1R1, ELAVL4, ZNF668, IFT54, PLAAT4, GFM1, MOCS1, RHEX, FKBPL, ZFP91, ZNF559-ZNF177,
HCN4, PSPN, GABRA1, RPH3A, KCNQ4, CARD9, GPATCH8, MEIS2, SIX6, PPP4R4, FES, CTIF, CAPN5, BICRA, TRPM3, TLX2, FSCN2, TRO, LGALS9C, CLCNKB, RAI14, ROGDI, GPR75, LGALS13, SCGN,
VN1R1, KCNC1, CEACAM4, SLC13A3, SZT2, FN3K, EFR3B, MOB3B, CIAO3, CNTN2, NHERF4, FZD5, SCGB1D2, CDH22, KCNQ3, NHLH1, BRINP1, SLC39A7, CSDC2, NR5A1, SNAPC4, NMBR, PRKAR1B, P2RX3, TACR3,
DPYS, INA, ALX4, PLCL1, LMAN1L, PYCR3, RGL4, EXD3, LBX1, MACO1, NALF1, KLKB1, NRXN3, FSHR, HTR1E, NOS1AP, GRIN2B, APOL5, ARHGAP4, AVPR1B, MAST3, LOC102723996, ACSM2A, NPY4R2, INSRR,
MGAM2, LATS1, SCG3, KL, ZIC1, PRKCE, KCNJ6, PRX, MUC1, UBQLN2, XCR1, PTPRT, PRRG3, CACNG2, SEMA6D, SLC12A3, NECTIN1, PGPEP1, ADGRB1, PLEKHM1, TAS2R13, SLC5A2, PTGDR2, PROZ, PSG5,
PPP6R2, MKNK1, PTK2B, FGF23, RFPL3, GBX2, PLEKHA6, GCNT4, KCNJ9, KMT2D, THPO, LIN37, ADAM11, PEX5L, VENTX, SLC22A13, B3GALT2, PLEKHO1, ZKSCAN7, SNPH, TAS2R3, GNAT3, SLC8A2, CA7, TRIM46,
CANT1, NANOS2, GCGR, OR1E1, LRRC37A3, PROP1, DIPK1A, HPN, ADM2, MYO7A, RBP3, LHX5, CSPP1, DIPK2B, SERPINA5, PTTG2, GRB7, TAF5L, KCNA1, ELMO1, VARS1, NPVF, SPIN2A, ZBTB48, SCN3A,
PRTN3, OMP, COL9A1, FKRP, KLF15, LOC124903372, ANKRD34C, CALY, PDZD7, ZNF225, NFKBIE, TCP10L, HNF1A, SCN3B, PCDHGA11, FAIM, KIAA0408, CUBN, OR10J1, LEFTY1, HAPLN2, PPFIA3, KITLG, ELAVL2, MAPK8IP2,
SEZ6L2, SDK2, USP5, SULT4A1, E2F1, CER1, GNRH2, LGR5, TFDP3, JRK, WRNIP1, OR3A1, TAF5, HS6ST1, FGF1, ANKRD11, RNLS, ADRA1B, INPP5K, OVOL1, EMC10, BAX, GPR37L1, PKN1, TP73,
G6PC1, DEF6, CHRNG, DNAJC17, ANGPTL2, OR11A1, GAL3ST1, MORN1, OPN1SW, PVALB, PRRG2, IL26, ZFR2, PPEF1, TLX3, MPC2, GPLD1, OR2S2, TESMIN, ALPG, ADAMTS13, CHRNB4, UTS2, KCNK12, TMPRSS6,
NOL4, NYX, SPAM1, SYT1, PRKX, A4GNT, SH3PXD2A, TEX13A, MTUS2, GPR132, RUNX1T1, GABRG3, SCN8A, CT55, IFNAR1, GJA3, ARHGAP22, LZTS3, CSF1, IL12RB1, CHRM5, KALRN, SIGLEC9, SEMA6B, LNPEP,
VRTN, FOXN1, VAMP1, ZNF688, ZNRF4, CPNE6, CLDN17, CCR2, INHA, GRTP1, SERPINB10, LMX1B, TMEM120B, SCN2A, ZNF180, ZNF343, GUCY2F, CACNA1B, SHC3, OR3A3, KIF25, SCRIB, FRMPD1, PSG2, PHF13,
TEX28, OR2J3, KCNH6, CACNA1A, IL25, SLC18A3, TSSK1B, ZNF780B, ZNF550, GDAP2, MYO15A, GRM2, DNMT3L, LIME1, IPO13, KERA, SLC13A1, ZXDA, THRB, IQSEC3, PTGIR, EXO5, POU6F2, APOBR, SEMA3E,
PIK3CA, SAMD14, CWH43, ANKS1B, KCNAB3, MYH13, DPEP1, SERPINA6, MYBPH, S1PR5, SPRED2, RASAL2, SLC38A12, GNRH1, MYOC, MAU2, FAM149A, SEZ6L, COL9A2, GABRA4, DTX2, AGTR2, LOC124900193, SEC14L3, TRPM2,
TMEM35A, TRPV6, SLC28A1, LOC102724652, CFB, DNAJC11, CDK5R2, HEYL, GRM5, CHRNA4, LIMK1, ACHE, ARMCX4, NHLH2, SLC18A1, SSTR4, CD163L1, CRYBG1, PPFIA2, TEDC2, OR7E24, PCDHA2, USP20, GRM4, CA10,
NEU3, GHRHR, TAAR5, OVOL3, WDR18, AIPL1, TPSD1, CPLX3, KCNK5, ADAMTS12, SLCO3A1, NOCT, MC3R, AMH, LHCGR, HTR3B, HLX, EPB41L4A, GTPBP10, MAGEA8, RBM41, TREX2, NCR2, KLHL11, CEP41,
B3GALT4, RBPJL, RIC3, TRIM11, ZNF135, PHF24, RERGL, CHRNB3, PGAP6, S1PR2, SLC17A4, BICDL1, TEF, WNT5B, TOP3B, COG7, GRIN2A, RRH, ANGPT4, ANK2, SLC17A6, GPRASP1, CHRNB2, SLC2A11, PCDHB1,
SORCS3, JAK2, VASH2, PRDM9, LIFR, PPARD, SCGB2A1, IMPG2, POLL, ARMCX1, OR5I1, HDAC5, NAGLU, TRIM10, HRH3, CRYGA, SCRT1, MTSS2, KDM8, OCM2, MAP3K11, OR2J2, CRHR2, GJD2, GNG3,
TUBA8, FAM90A1, CHD6, ERN1, EDN2, LINC02210-CRHR1, GRM8, CCR3, AK5, AGAP2, NEUROG3, KLF11, BAK1, HIC2, CHGA, RAPGEF3, DLX6, OPLAH, CYP4A11, AVPR1A, POLD1, AFM, XPNPEP2, ZHX3, PAOX,
CATSPERB, TMEM143, IMPG1, SNED1, HRH2, TAF6L, OR10H3, DDX51, KRT3, ADARB2, PFKFB1, TP53I11, KCNE1, GJA8, DBF4B, HOXB8, GNA15, PDE7B, CHRD, FGF5, TDRKH, INKA2, P2RX7, NCLN, DLGAP2,
RNF31, SHISAL1, NGB, PCDHB8, C2CD3, HCRTR1, OTUB2, C2CD2, WDR46, SLC2A4, KCNK3, CA4, NDST4, PITPNM3, TAS2R4, KRT32, TPH1, IFNA8, LMTK2, ZNF155, HOXD12, KIF17, TOX, GPR50, TOMM40,
GABBR2, NRDE2, ST18, GDPD3, CTSD, SOX1, SFRP5, KIF24, KRT35, SCAMP5, CERK, CHRNA1, FRMD1, FANCC, TSSK2, TRHR, ABCG4, KCNE2, GDAP1, MAP3K9, PTPRU, FOXD3, ENTREP2, ARRB1, HABP2,
RFNG, BPHL, WNT6, KSR1, HAAO, RNF32, GLI2, GNRHR, PKDREJ, CADM3, TCF7L1, KIR3DL1, VAV3, P2RX6, NRIP2, NHERF2, KANSL1L, ATP6V1B1, SPTBN2, GUCY2D, RFX3, CASP10, CEP164, LRP2, CDX4,
TBL3, ENOX1, KCNC4, PLXNA2, GFRA4, VAX2, ZNF219, PTPN7, DTNB, THOP1, JCAD, POU4F3, CRYBA2, MPPED2, CEACAM21, TESK2, FOXB1, ANKRD44, ERCC2, FGF6, HAP1, KCNJ3, GPR32, ZNF771, AFF2,
GRIA4, PCDHA3, B3GALT1, MSH5, JPH3, GRM1, MAST2, SLC6A7, CBX7, KCNJ10, CFAP68, COL19A1, FUT5, NEFH, CRELD2, TEX12, KRT12, GEMIN7, IL1B, NR2E3, HES2, ADAMTSL4, ABCA4, KLHDC8A, ENTPD5,
DGKQ, MYF5, CCDC40, STRN, MAN1A1, B3GALT5, ZNF257, RNF17, ADAMTS20, ABCC8, TAS2R16, SUSD4, PRDM5, FOLR3, LSR, FOXD2, ZNF235, KRT83, GNAT2, CNKSR2, PPP1R37, PVRIG, IL5RA, CLEC10A, PLEKHG6,
PGLYRP4, C5, AMELY, B4GALNT1, RDH16, BHMT, CAB39L, CACTIN, GPT, GRK4, CHRM2, SOX12, RASSF9, LALBA, GABRQ, SAP25, DNAAF8, OPA3, ST8SIA5, RASGRF1, GYPE, LCOR, EYA2, ZNF460, KCNK10,
KNG1, LRRN2, CEBPE, ADRA1A, MCHR1, HECW1, SEPTIN4, KIF5A, KCNA4, ZIM3, GRM7, OR3A2, KIR2DS2, SLC5A12, NFASC, PLSCR2, VPS50, NEUROG2, VSTM4, PBOV1, DOK3, TRAIP, HTR1A, NCR1, ABO,
ITSN2, CD2AP, CALB1, PHKG2, ZXDC, CHGB, GLRA3, INTS1, PYHIN1, ROBO3, CD177, SLC6A9, OR1D4, HGFAC, IL23A, NEUROG1, EHMT2, LHX3, GABRB3, BCL2L11, SLC6A12, SCAI, SCN10A, SPDEF, AUTS2,
ZKSCAN5, NT5E, OXT, VPS9D1, CLUL1, PRH1-TAS2R14, CTAGE1, NUAK1, JUN, UCP2, TRIM45, RPGRIP1, GRIK4, OSBPL7, ZBTB3, ZC3H3, HPSE2, CDK18, CDH9, GRIK3, ZNF710, ABCA1, ADCY9, SAMD4B, ZNF136,
DLK2, NINL, LPA, PITX2, TULP1, PRAMEF13, CLDN11, NTNG2, NLGN4Y, TMLHE, MROH9, ASS1, PLEKHG3, SSPN, BRSK2, GATA4, PODNL1, CLNS1A, HERC2, HAO2, STK38, CCL1, CNGB1, EPN3, PRKCG,
CC2D1A, TRIM36, A1CF, IFNW1, KIAA1549L, ALX3, MMACHC, KAT6B, SLC4A8, DRD3, SLC6A11, MYT1L, TRIM3, WNT2B, KLF8, PGLYRP1, SSTR5, DEPTOR, NTN3, TULP2, IQSEC2, TMOD2, MAGEB3, MTMR7, CDH18,
SFT2D2, COMP, LOC107985101, TRIM49B, CD200R1, LMO1, ATP2B3, PSG11, DGKI, PRLR, FXYD2, LOXL1, COL8A2, PEG3, SLC7A9, KLK10, HECTD3, TF, GNG13, ZC3H7A, MKRN3, RXFP3, CA8, ZNF682, SIGLEC8,
EVC, TMPRSS5, HCN2, RAB33A, FAM117A, ASXL3, ADORA1, ITIH4, SLC5A4, ECEL1, SPSB3, PLA2R1, RAB40A, PKD2L1, ASCL2, LOC102725023, NPBWR2, FGF22, SMURF1, TAF1C, ATP2B4, GPR27, SLC1A7, SCN11A, SSTR2,
GABRR1, MYH15, TTC22, FBXO24, SPEG, CELSR1, VIPR2, KLK14, ZNF81, MC5R, RIMS3, PRAMEF10, TBXA2R, P2RY4, SPICE1, NALF2, BBOX1, FST, NPHS1, P3H2, DOT1L, MAP9, ZNF391, MAP3K10, DLX5

Decreased expression (246):
HACD3, GDF15, DCK, TSPAN4, MSMO1, UBE3C, TIMM9, UFM1, HOXA5, FABP5, PSMD10, STAMBP, CDK7, UQCR10, CD320, CRTAP, GALE, PPIC, XPNPEP1, S100A4, FKBP14, MTERF3, PSMG1, RGS2, ATP6V0B,
LDHD, TAC4, NLRP2B, CTNND1, TXNDC9, ACOT9, MNAT1, PRPS2, TSPAN3, REEP5, PPP2R3C, BUD23, THAP11, CCL21, APOO, TSPAN13, GDE1, NPC2, TSC22D1, INPP1, TMEM258, TMCO1, BACE2, SGK1, POLE2,
PFN1, JPT1, RPS6KA1, FUCA1, CRYZ, LYPLA1, HSBP1, ANXA7, RNASE7, LAGE3, POLR2G, SKAP2, SNAPC1, ASAH1, OXCT1, EXOSC8, RHOA, ACTR10, CGRRF1, YIPF5, CHIC2, HAX1, SSR2, ZDHHC6, ICAM3,
ARPP19, ALG5, COMMD10, CHMP6, PRDX4, PLS1, VAPA, GOLT1B, SLC19A2, LRPAP1, POLD4, SELENOF, ADI1, HSD17B7, PIR, BCL7B, NUP54, HYAL2, GTF2E2, GNG12, CAPZA2, MYL12B, PM20D1, TMX1, SAR1B,
COMMD8, DHRS7, RTRAF, ACKR1, COX7A2, NUTF2, LAPTM4B, TMEM11, CHPT1, OLA1, TEX10, UBB, KIF14, CTSC, VAT1, RTCB, RMDN1, BUD31, LOC112694756, MYO5C, CBR3, SLC50A1, TOMM34, RAB11A, MRPL42,
NDUFB1, CDK1, POLR2L, MRPS22, POLR2K, GSTO1, COPS4, AFG3L2, IST1, PPARG, BLVRA, PPA2, PAQR3, MOCS2, ARFIP2, IARS2, VMP1, ERH, NDUFS3, PSMD8, PPP1R2, CAVIN2, SNX2, ZNF207, PARP4,
SDCBP, SACS, DENND2D, GOLPH3L, TGFBI, CTSL, FOSL1, TMEM106B, SKP1, HOMER1, TFB1M, CD151, PRMT3, KRT18, CDC123, SUCLG2, ATP5MJ, RPP30, RPS6KA3, RHOT1, CEBPA, OXA1L, WDR1, FHL2, DUSP14,
CLTC, PXMP2, PEX2, TBPL1, MTHFD2, AMZ2, MGST2, MGST3, DECR1, ASCC3, MSN, GRSF1, BANF1, MAD2L1, MLF1, FAM216A, BASP1, RPL35, PCNA, PEX3, ATP1B3, VWF, SDHB, HAT1, TBP,
RBM7, LXN, PRR7, CNIH1, RPS15A, UBA2, TP53RK, CDKN3, INTS12, NFS1, CKAP5, TIMP1, PCBD1, ALDH1A1, VPS4A, MZT2B, SH3D19, KRT10, S100A11, EIF3I, MOB4, RPL36, PPP1CA, HDAC1, COQ2,
ARL6IP5, SYPL1, PCCB, MED28, PSMB1, ZNF410, ATP6V1D, ALDH18A1, CST3, RBBP4, DTYMK, PSMG2, DDB2, PCDHB16, HSD17B10, TOMM22, UQCC1, ADO, TMEM14B, DNAAF2, CMC2
